Organism: Homo sapiens
Source: Harmonizome dataset LINCS L1000 CMAP CRISPR Knockout Consensus Signatures
Set type: gene perturbation
Association: gene-gene associations by differential expression of gene A following perturbation of gene B
Measurement: gene expression by L1000 assay

Increased expression (245):
SIRT3, GAPDH, IKBKE, ANXA1, LSM5, HOXC6, ADIRF, IFI27, CSTA, PRDX2, MAL, FABP4, SNAP25, S100A9, TXNDC9, TXLNA, SRC, CXCL14, STXBP2, EIF2S3, RBM3, SMC1A, CFD, ZBTB18, MT1X,
MARCKS, CHGB, TNC, RPA3, DLK1, S100A7, HADHA, ALDH1A1, POLE2, IFI6, ZDHHC6, ELOVL6, CDKN1A, MT1G, SYT1, RRAGD, OXA1L, FASN, TMEM158, RGS4, DAXX, LYZ, MT1E, KRT19, NUSAP1,
PRKCA, FABP5, SLC6A8, DCXR, CDC20, VSNL1, ISG20, NRN1, MT1F, P4HB, DPYD, LBR, INSIG1, ZNF721, GREM1, NUP107, CXCL12, ZNF160, TBL1X, LTF, CRABP1, NSL1, MKNK2, ITGB3BP, TNFSF10,
VCAM1, CLU, MSMB, RGS1, SPRR3, CLCA4, ASS1, RNASET2, LXN, TBL1XR1, TMEM204, SCGB2A2, PRKAR1A, HS2ST1, RRM1, MPO, PRR11, HMGB2, ZMIZ1, A2M, KIF20A, TMBIM4, ISG15, CNN3, PRKD3,
LRRC40, ATP6V1D, PDE4B, H2BC5, RGCC, CRIP1, RACGAP1, ARHGAP29, CPA3, ID2, CD200, ECM2, BIRC5, NMU, FRZB, SRP9, NTRK2, AKR7A3, KRT13, LPAR6, DUT, CEP170, TPD52, ATP8B1, NRGN,
FGF13, CASP2, GOLPH3L, TRMT5, ITM2A, OASL, PCP4, FSTL1, PRPF4, SMARCA1, ITGAE, TBX3, SNX11, GUSBP3, CCNB1, WIF1, PI3, MAD2L1, ELANE, AZF1, APOD, SUZ12, NPM3, SAT1, CTNNAL1,
AKR7A2, DMBT1, RANBP1, MMD, CNOT4, GOLGA8A, NEK2, AQP1, CSE1L, CCNA2, THYN1, COL21A1, H1-0, TRIM22, CPNE1, SEC23A, IFIT3, EVI2A, HGSNAT, H2AC6, KCNJ2, COCH, CPB1, TLR4, SLC2A4RG,
CAST, ANP32E, NIBAN1, S100A11, MT1H, ANKS1B, CDH3, RPS17, PHLDA1, HEBP2, MAGEA3, MMP11, NPIPB3, CCNF, DLGAP5, GINS2, PRIM1, OLFM1, RCBTB2, ACTL6A, MX1, APLP2, PSIP1, TMX1, CLDN7,
NUP43, PYCARD, TARDBP, HLA-DPA1, PPA2, COG7, MCUB, OIP5, C1orf54, GALC, BUB3, IFITM1, MEIS2, PRKDC, STMN2, UBB, CHKB, DHX40, TACSTD2, FXR1, SNRPG, R3HDM4, JCHAIN, MTARC2, HSPH1,
IL13RA2, EFHD1, PEG3, SNRNP40, SREBF1, ARPC3, HAUS2, HSPA4, SGK1, PTMA, ACTA2, RBX1, GABRP, RIMS2, MXRA7, GPM6B, LMO2, ANXA2P2, COX7A1, CKAP2

Decreased expression (232):
S100A8, ATF3, HSPA1A, SLPI, PERP, HMOX1, DSP, GPRC5A, KLK11, ANXA3, CRYAB, KLF5, H1-2, MVP, TCTA, S100P, NRCAM, NUDT9, KLK10, CLTB, KLF6, LCN2, F2RL1, SCGB2A1, ACKR3,
IER5, KYNU, RPS4Y1, RRAGA, MGLL, SLC4A4, EIF1AY, GADD45A, CDH1, MYOF, NEAT1, HLA-DQA1, CHI3L1, IFI44L, IMPA2, CLIC5, KLF4, SSBP2, RND3, SERPINE2, RBMS1, KLK5, AHNAK2, TENT5A, SPRED2,
EPCAM, MAP1LC3B, HSPA6, PAK1, NFATC3, RRAD, AZGP1, DHRS9, CHST15, PLBD1, LAPTM4B, AKR1C2, NCF2, KRT23, H2BC12, CIT, NT5E, YBX3, CYP4B1, CASP10, AHNAK, EGFL6, MYC, PRSS23, RAB11FIP1,
CEACAM6, DEFB1, AKR1C3, FXYD3, RBPMS, NAMPT, DAPK1, KDM5D, TNIP1, FTH1, RIPK2, TSPAN1, TSPAN8, S100A12, FHL2, MUC16, APMAP, SERPINB2, CARMIL1, FOXD1, HSPA2, ITGAM, PKP2, ESRP1, SIK1,
SLC6A14, MMP1, PPP1R15A, FOSL2, AKAP12, SFTPB, TCIM, WARS1, SERPINB5, MFAP5, THAP12, NOTCH2, CALB1, SLC37A4, CEBPB, BAX, PGGHG, ASRGL1, CD55, CSRP2, TNFRSF12A, S100A14, TP53I3, TAP1, CXCL8,
TIPARP, ANXA4, WDR7, FZD5, TRIO, ALDH3B1, PFKP, DDX3Y, NQO1, ZMAT3, IFIT1, RALA, UBE2L6, LMNB2, NEU1, COBL, BTG1, JUP, TARBP1, DAAM1, HTRA1, SCEL, KLK7, CCN2, RRBP1,
OSR2, AMOTL2, KRT7, CHST2, ADAM10, SLC1A1, PTP4A1, CXADR, MN1, USP18, POLDIP2, TGFA, CYP1A1, PDHX, AKR1C1, DYNLL1, PMAIP1, GSTP1, SNX7, ZNF706, CLDN10, TNKS, LAMB3, ARHGEF12, HSPB8,
CXCL9, GSTM3, PODXL, ALOX5AP, CP, DNAJA3, HOMER3, HSPB1, TNS3, AKR1B10, MYO5A, OPTN, RAPSN, KANK2, MLLT11, HTATIP2, GOLIM4, RPA1, ATP13A3, PMM2, UPK1B, IGSF3, SUB1, SYNGR3, TUFT1,
NXN, CCL20, CD58, ACOT13, SCGB1D2, DLGAP4, CPM, VLDLR, MTCH1, MBD1, KANK1, BHLHE41, IRS2, CDA, AOC1, SNHG32, IGF1R, ZFP36, GPRC5B, TIMM22, SOX4, LTBP2, SERPINB8, TNNC1, PTK2B,
LIMA1, MLPH, MUC5B, PPL, ANPEP, SULT1A1, FMOD

Set: IGF2BP3
insulin-like growth factor 2 mRNA binding protein 3. The protein encoded by this gene is primarily found in the nucleolus, where it can bind to the 5' UTR of the insulin-like growth factor II leader 3 mRNA and may repress translation of insulin-like growth factor II during late development. The encoded protein contains several KH domains, which are important in RNA binding and are known to be involved in RNA synthesis and metabolism. A pseudogene exists on chromosome 7, and there are putative pseudogenes on other chromosomes. [provided by RefSeq, Jul 2008] (NCBI Entrez Gene Database, 10643)
Link: https://ncbi.nlm.nih.gov/gene/10643
